MUC20
Homo sapiens, Harmonizome dataset LINCS L1000 CMAP CRISPR Knockout Consensus Signatures

mucin 20, cell surface associated. This gene encodes a member of the mucin protein family. Mucins are high molecular weight glycoproteins secreted by many epithelial tissues to form an insoluble mucous barrier. The C-terminus of this family member associates with the multifunctional docking site of the MET proto-oncogene and suppresses activation of some downstream MET signaling cascades. The protein features a mucin tandem repeat domain that varies between two and six copies in most individuals. Multiple variants encoding different isoforms have been found for this gene. A related pseudogene, which is also located on chromosome 3, has been identified. [provided by RefSeq, Apr 2014] (NCBI Entrez Gene Database, 200958)

Link: https://ncbi.nlm.nih.gov/gene/200958
Set type: gene perturbation
Association: gene-gene associations by differential expression of gene A following perturbation of gene B
Measurement: gene expression by L1000 assay

Increased expression (250):
SSBP2, TIMM22, XIC, AMIGO2, SCGB2A2, TFPI2, SRPX, NT5E, TM4SF1, SCGB1D2, MBOAT7, CA12, ECM1, APOD, SCGB2A1, VTCN1, PPP1R3C, PLEKHM1, CRABP2, PRAME, PEG3, GADD45A, CD320, PEG10, ALDH7A1,
NPEPL1, FLRT3, MMP1, TENT5A, CTSA, LGALS3BP, LAMB1, CAV1, NFATC3, SPINK2, MGLL, ISG15, ZNF395, GABRP, POSTN, PAX5, POU2AF1, DLK1, SNX7, PDGFRA, CYP4B1, RFTN1, TIMP1, MVP, CTSD,
MB, HS2ST1, COL4A5, IFI27, CRYBG1, OAT, AGR2, METRN, SLC38A1, KRT15, KRT18, COL6A3, DKK1, WLS, FZD2, ARHGAP29, CYP1B1, SWAP70, COMT, ADGRL2, SERPINE2, GPRC5A, GGTLC1, S100A11, LY6E,
SMYD3, TGFB1, KRT14, STK26, CCND1, TPM4, MRC2, MINK1, QSOX1, GNAS, MXRA7, SLC5A6, QPRT, FNDC3B, BLNK, CRIM1, ANXA1, PRSS12, COL5A2, KRT5, MMP7, BASP1, GGT1, MAGED1, PMP22,
COL1A1, DSTN, STAT3, ENG, GDF15, SH3BGRL, IGSF3, COL2A1, LGALS1, MTCL1, WIF1, FOXD1, HTRA1, GNG11, ZNF580, APOB, HK2, SLC75A1, RHOBTB3, SERPINB2, ELAPOR1, DKK3, IRX5, ADA, MT1X,
MBOAT2, PAPSS2, IGFBP6, MZB1, ITM2A, SQSTM1, TDRD12, ISG20, MT1H, MYO6, IGFBP2, IFI44, PAM, SFRP1, DRAM1, ZMYND8, SLC7A5, PTPN13, ITPRID2, DCLK1, SRC, FN1, ADARB1, OBSL1, EXT1,
SI, COL3A1, MKNK2, IRF7, LHFPL2, IKBKE, TUBB6, BCAP31, MYLIP, MAGEA3, MT1HL1, ESR1, CSRP1, ENC1, S100A8, COL1A2, CCND3, PLIN3, MT2A, ADAM9, SGK1, LOXL1, ACSL3, CD79A, NRCAM,
LGALS3, DDX3X, PRR13, RBMS1, SEMA3C, H2BC5, ACTN4, FJX1, AGAP1, CDKN1A, PDGFD, IFI6, SCPEP1, FGG, RBCK1, PLS3, PTK2B, REV3L, TM4SF20, GNG5, PCOLCE2, SNAI2, CHST2, EIF1AX, IFI16,
IGLL1, SP100, EYA1, KDM6A, CGA, SYNM, SGCE, MFAP5, FOLR1, AKR1C3, HDAC9, APOA4, MSX1, SLC35D1, CDKN2A, PRSS8, CAVIN1, SH3BGRL3, BAG3, MX1, TGFBR3, SERPINA5, CRISP3, ATP1B3, PGAP6,
BCL3, KRT23, GNG12, ZIC1, GJA1, CALCOCO2, OSR2, CHD4, HLA-C, DYNLL1, FADS3, LUM, MT1G, TGFB1I1, PITX3, MACROH2A1, PDE8B, PDE8A, AFP, BSG, JCHAIN, ATP2B1, EZR, CXCL14, DBN1

Decreased expression (250):
RPS4Y1, EIF1AY, KDM5D, TMEM176B, ANOS1, CCL4, FIS1, PRDX2, CPVL, MNDA, MMP12, TADA2A, VCAM1, UGT2B28, LXN, CTSS, FGL2, ANXA3, MS4A6A, ARG1, RARRES1, SLC27A2, CCR2, ENPP2, SMCO4,
CLEC7A, HSD11B1, SLA, TMEM176A, CD2, TGFB3, EPHB2, MS4A4A, NCF2, NEBL, RGCC, TMEM38B, SHTN1, CHIC2, MYCL, H1-0, RARRES2, CNPY3, TCN1, PAN2, FCER1A, IGSF6, CD86, CHEK2, KLK6,
KYNU, CD14, RNASE6, IL10RA, GCA, SORD, GNMT, HAUS4, ALDH2, IVNS1ABP, NMU, LACTB2, INHBA, CLEC4A, ALOX5AP, APOC1, SULF1, SLC47A1, SKAP2, WFDC2, TNFAIP2, P2RY13, NBL1, LST1, IGFBP5,
SERPINB9, GATM, RNF144A, LCP2, KIF1B, GCH1, MSRB2, TGM2, SNX10, CA2, ZDHHC4, PLN, CYBB, GZMA, FXYD6, TMSB15A, LY86, ANO1, ETNPPL, MAL, FCGR2A, ERBB3, FYB1, ACKR3, MARCHF1,
SAMHD1, CD48, MSMO1, HCK, CDCA4, OXA1L, CXCL9, HPD, HMBS, RGS1, ENPP4, GPX2, ARPP19, HLA-DRA, TLR1, TM7SF2, MDFIC, TREM1, KRCC1, VCAN, EHHADH, GZMK, VEGFA, IGF1, CFHR4,
CXCL10, GSTT1, ANXA6, AK4, RDH11, NUAK1, UPB1, CCL18, H2AZ2, ACADL, HBB, ZBTB18, NFE2L3, HNMT, CREBL2, ANG, DNAJB9, MTHFD1, OLR1, AP1S2, RGS10, IMPA2, HLA-DPA1, SPON1, MNS1,
CXCR4, CYP4F3, CD53, FA2H, AGT, TFR2, ITGB2, CD8A, NDN, MYRF, ATP6V1D, MYO5C, GSTO1, IRF8, SEMA4D, FRS2, DYRK4, SELENOW, ALOX5, COBL, S100A2, CD93, CSGALNACT1, IL1RN, AIM2,
MTARC1, NUCKS1, FPR1, GADD45G, CLGN, GPR65, RHOT1, TXNL1, TM6SF1, GLRX5, EIF2AK2, GIMAP4, CDH1, PXMP2, LTA4H, ASH2L, FERMT1, PON1, CLEC5A, PECR, TAL1, CD300A, MICU2, EVI2A, AIF1,
NCAPD3, SLC19A2, CYP2J2, AQP1, PSMA3, KLF9, TLK2, CRYL1, APOC2, TRMT5, ZFAND1, FOSB, OTULINL, GUCY1A1, CACNA2D3, FGR, STIMATE, APOLD1, AQP9, RNASEH2A, CHN2, BMP4, GPR88, IL2RB, HLA-DRB1,
SLC17A3, PLP1, BRCA1, PRPS1, GPX1, POLE2, FECH, FCER1G, RBM47, PTBP3, XPO7, EPAS1, GATD3, DPYS, FOXG1, ACSM5, SAMSN1, RPA3, DNPH1, NEK3, MYO1F, ENTPD1, TSPAN8, EGR2, PLG
